Organism: Homo sapiens
Source: Harmonizome dataset Tahoe Therapeutics Tahoe 100M Perturbation Atlas
Set type: drug perturbation
Association: gene-drug perturbation associations by differential expression of gene following drug perturbation
Measurement: gene expression by RNA-seq

Increased expression (100):
ERRFI1, WWTR1, SCD, VCL, ZFP36, TMEM41B, ACTN4, RTN4, DGKD, GCNT2, SEMA4B, TBC1D8, BIRC2, SPRED2, PLEKHG2, TXNRD1, NCEH1, ITGB1, ITGA2, FOSL1, VMP1, SLC4A7, FHL2, ARRDC3, ATP13A3,
ITGAV, ADAM17, STAT3, TM4SF1, MYH9, ARHGAP29, ELL2, KLF7, BMAL2, ARHGEF12, CD44, SFTPA2, JMJD1C, PHLDA1, ITGB5, PPP3CA, NPC1, ITPRID2, SUPT5H, BMP6, KLF6, AVL9, PGK1, SEPTIN10, SMURF2,
SNX14, ICAM1, SREBF2, SPRED1, NUP58, SPRY4, ELF2, SLC38A2, NFAT5, PTPN12, ANLN, GPRC5A, RNF145, AMN1, MSMO1, CHD1, SEC14L1, HMGCS1, CD59, CTTNBP2NL, ELOVL5, IRAK2, NEK7, HIF1A, FOXJ3,
CSNK1A1, WEE1, UBC, TOP2A, FAM3C, ZNF292, FRMD6, EGR1, ETS1, ADAM9, ADGRG6, C1orf52, ANXA2, NAMPT, DNMBP, TXNDC12, USP12, DSTN, F2RL1, CDCP1, TMEM123, TNFRSF10B, LDLR, CCNL1, FDPS

Decreased expression (100):
KCNMA1, RPS16, AHNAK, VIM, HSP90B1, TRIO, PTMA, THSD4, AKAP12, SLC35F3, HSPA5, FNDC3B, PTK2, HSP90AB1, TNS3, KCNQ5, DST, FBL, HSPG2, TMSB10, NAV2, HSP90AA1, HNRNPA2B1, AGAP1, EIF4G2,
TANC2, CTBP2, HMGA2, CANX, RPL35A, RNF220, MACF1, EEPD1, EIF4G3, ASAP1, SDK1, ARID1B, ATG7, RPS24, RPLP2, DIAPH2, RPLP1, EXOC4, ZSWIM6, ZCCHC7, IGF1R, GNB1, MYOF, CUX1, LPP,
IMMP2L, INTS6, PKM, MTHFD1L, COL18A1, ENO1, NHSL1, EHBP1, SEPTIN9, RAD51B, UACA, NAP1L1, HIVEP3, MORF4L2, DOCK1, CTSD, TCF12, ZNF407, PITPNC1, WSB1, SUPT3H, RPS8, PRKCA, MYO10, GOLGB1,
CMIP, ASAP2, RABGAP1L, LOC112694756, PPP6R3, RNF213, TEAD1, STXBP5, IGF2BP2, PRSS23, RPL37A, AKT2, HNRNPU, RPS12, HM13, SBF2, TPT1, EGFR, ASCC3, TIAM2, AFAP1, NF1, RASAL2, ZFAND3, PSMC4

Set: Omeprazole (sodium)_PANC-1
Omeprazole (sodium) perturbation in PANC-1 cell line (Tahoe Therapeutics)
